Gene set: Ap Nonwounded Wound Beds GSE105788 1
Species: Mus musculus
Database: Enrichr library RNAseq Automatic GEO Signatures Mouse
Study: GSE105788
Set type: genes differentially expressed between conditions of a GEO RNA-seq study

Up-regulated or higher (250):
Irf3, Sertad3, Pdzd2, Serpina3c, Anapc2, Wnt11, Ezh1, Tpbgl, Slc1a5, Cxxc1, Prmt7, Hba-a1, Cpz, 2900026A02Rik, Cstf2t, Pml, Sall2, Zfyve21, Fig4, Osr2, TMEM28, Syde1, Snx21, Ankrd46, Gstt3,
Rab4a, Tek, Ccnd3, Gpx4, Dpf2, Tmem63a, Sema3b, Il31ra, Trmt2a, Bacc1, Pwwp3a, Bag5, Klhl29, Hr, Srsf4, Tom1, Smpd3, Eif2b4, Elof1, Gng7, Gap43, Anks1, Rnf8, Arvcf, Zfp87,
Kifbp, Zfp746, Sec14l1, Rmnd5b, Kazald1, Gm10076, Gstt1, Chst1, Clec3b, Limch1, Snx33, Plac9, Spart, Abcf3, Six5, Glt8d2, Tns2, Xpnpep2, Uqcc2, Ca8, Trip10, Amigo1, Lysmd4, Mturn, Acaa2,
Kptn, Smim1, Txnip, Fam124a, Arfgap1, Per1, Gstm1, Eme2, Zfp212, Tecr, Zfp526, C87436, Lars2, Pdgfrl, Bmp7, Cog1, Wnt10b, Gm8186, Thap11, Gps2, Mrgpre, Rab38, Engase, Cacnb1, Zfp629,
Gpc3, Irf4, Dact2, Rnf167, Nol12, Mmp23, Adamtsl5, Hbb-bt, Lurap1l, Akap12, Taf8, Ppp1r12b, Crispld1, Fads1, Stard9, Dnah2, Spock2, Jmjd8, Sqor, Camsap3, Dmrt2, Hbb-bs, Zfp956, Slc25a19, Cpe,
Cdip1, Ndor1, Wdr24, Ndn, Qpct, Kbtbd4, Exoc8, G6pdx, Bmp4, Foxo1, Fpgs, Rab3il1, Gsn, Mbp, Gm45140, Disp1, Adgrg6, Asb8, Ipo13, Ccdc71, Flvcr2, Kcnn3, Igfbp6, Tarbp2, Rtl3,
Iffo1, Cxxc5, Dmap1, Ntn1, Amy1, Rhpn2, Brat1, Coro2b, Ccdc32, Deaf1, Cbr3, Efhd1, Rubcn, Uck1, Triobp, Pxmp4, Steap3, Chst12, 2210016L21Rik, Selenoo, Gypc, Slc25a23, Ackr1, Aar2, Bet1l,
1600029O15Rik, Pigz, Akr1c18, Smpd2, Hdac7, Gm7336, Top3b, Cadm3, Penk, Islr, Arl4d, Fxyd1, Fbxo31, Islr2, Slc29a1, Agtr1a, Ackr2, Rps16-ps2, Lrrc14, Snx22, Vamp2, Prdm8, Wnt5a, Pcolce2, Mgll,
Jpt1, Ddx49, Gm10163, Sh3bp5l, Daglb, Rbm5, Tacc2, Npr2, Dpep1, Reck, Tubb4a, Ints3, Toe1, Gm4332, Adamtsl4, Slx1b, Zfp862-ps, mt-Co2, Apcdd1, Dbn1, Zfp12, Ccdc8, Cd200, Fam131b, Pcdhga8,
Snrpd2, E2f7, Pgghg, Myl9, Lims2, Fras1, Cdc42ep2, Pik3r2, Cnp, Adam33, Hspa12b, Pi16, Rtn4rl1, Mical1, Aspscr1, Aldh1a3, Adh7, Prcc, Zfp324, Ndst2, Ephx1, Mapk12, Htra2, Hba-a2, Rpl27-ps3

Down-regulated or lower (250):
Cxcl1 Tob1 Cd300c2 Jak2 Col27a1 Ptp4a1 Pim1 Bmper Gla Rlim Slc15a3 Clec7a Lbh Pde4b Prss35 Ptpn12 Srgn Actn1 Slc39a14 Ugt1a7c Prokr2 Cald1 Nab1 Il1a Slc38a2
Gadd45b Rcan1 Egln3 Fblim1 Dock5 Il1b Abl2 Frk Slc4a7 S1pr3 Slc7a11 Lysmd3 Gm5931 Runx1 Il1rl1 Gcnt2 Rps12-ps4 Rasgef1b Gpr35 Ca4 Fnip2 Pdk1 Nek6 Cxcl10 Emp1
Fbln7 Rab27b Prg4 Myo1b Rnd1 Nos2 Arg1 Mpeg1 Arid5a Rab8b Gdnf Mical2 Fxyd5 Ccr5 Phldb2 Hs6st2 Cemip2 Csrp1 Cd109 Ell2 Tcim Rgs16 Rpl30-ps10 Fmnl3 Olr1
Enpp1 Il6 Ier3 Serpinb2 Fyb1 Csrnp1 Maff Nfkbiz Rel Synpo Plk2 Hk2 Map3k8 Csf2rb2 Jade1 Tnfaip6 Gpr176 Crabp2 Fbxo30 Nr4a2 Vcam1 Osmr Clec4d Trib1 Pde12
Enah Panx1 Cd93 Emb Cxcl5 Bdkrb1 Gpc1 Cxcl9 Glis3 Ezr P4ha3 Glipr1 Bnc2 Ifrd1 Ociad2 Arid5b Ptbp3 Cxcl2 Cd14 Stx11 Zfp991 Lilrb4a Hbegf Hgf Arl4c
Ppp1r3b Cyp7b1 Irf1 Gem Clec4e Ccl2 Slc9b2 Stk17b Rnf19b Tagln Nr4a1 Rnf150 Hhipl1 Fbxo33 Rgs2 Acsl4 Gxylt2 Sowahc Has1 Palld Chst11 Eps8 Serpine1 Klf6 Hif1a
Cmya5 Plk3 F2rl1 Zfand5 Dram1 Ifi44 Osbpl8 Steap4 Plek Ptx3 Ccn4 Mafb Pmaip1 Pakap Cdh11 Btg2 Skil Adamts6 Dusp5 Rab11fip1 Acta2 Cdk6 F2r Atf3 Casp4
Pals1 Msr1 Tiparp Itpkc Gm14586 Cd83 Mxd1 Col6a5 Homer1 Tpd52 Il1rn Col8a1 Galnt6 Smad7 Nfkbie Sel1l3 Uck2 Adamts4 Rps2-ps10 Saa3 Ereg Adam8 Tifa Gbp5 Cd44
Gm42674 Zbtb10 Csf3r Prkch Tnn Cfh Nlrp3 Csgalnact1 Adam12 Kcne4 Piga Dnajb4 Fam107b Peli1 Pvr Lilrb4b Sox9 Tnfsf8 Tnfaip3 Nfatc1 Mcoln2 Epas1 Gm12844 Rnf149 Col24a1
Bach1 Arl13b Ugcg Frrs1 Ier5 Hapstr1 Tsc22d2 Csf2rb Ak4 Mmp12 Timp1 Runx2 Ets1 Ccl7 Tnf Septin11 Atp8b1 Ptgs2 Tnc Dennd4a Lox Cpeb4 Malt1 Eda2r Spty2d1
